Gene set: CPC006 SNGM 6H-vorinostat-11.1
Species: Homo sapiens
Database: Enrichr library LINCS L1000 Chem Pert
Set type: genes differentially expressed after treatment with a drug or compound
Resource: https://clue.io/

Up-regulated or higher (92):
- FZD7 (frizzled class receptor 7)
- COL18A1 (collagen type XVIII alpha 1 chain)
- RARB (retinoic acid receptor beta)
- ST3GAL6 (ST3 beta-galactoside alpha-2,3-sialyltransferase 6)
- NR2F6 (nuclear receptor subfamily 2 group F member 6)
- HSPG2 (heparan sulfate proteoglycan 2)
- CCND2 (cyclin D2)
- TCP11L1 (t-complex 11 like 1)
- ISOC1 (isochorismatase domain containing 1)
- KCTD14 (potassium channel tetramerization domain containing 14)
- TGFB2 (transforming growth factor beta 2)
- CYP2R1 (cytochrome P450 family 2 subfamily R member 1)
- AMACR (alpha-methylacyl-CoA racemase)
- HIC2 (HIC ZBTB transcriptional repressor 2)
- ARHGAP33 (Rho GTPase activating protein 33)
- NPBWR2 (neuropeptides B and W receptor 2)
- NAXD (NAD(P)HX dehydratase)
- KCNJ12 (potassium inwardly rectifying channel subfamily J member 12)
- COPS7B (COP9 signalosome subunit 7B)
- MCOLN1 (mucolipin TRP cation channel 1)
- LHFPL6 (LHFPL tetraspan subfamily member 6)
- SRCAP (Snf2 related CREBBP activator protein)
- ITGA2 (integrin subunit alpha 2)
- FZD9 (frizzled class receptor 9)
- APOC1 (apolipoprotein C1)
- ABRAXAS2 (abraxas 2, BRISC complex subunit)
- CCNA1 (cyclin A1)
- PNLIPRP2 (pancreatic lipase related protein 2 (gene/pseudogene))
- DNMT1 (DNA methyltransferase 1)
- ITGB3 (integrin subunit beta 3)
- EPS8 (EGFR pathway substrate 8, signaling adaptor)
- KAZN (kazrin, periplakin interacting protein)
- NEU2 (neuraminidase 2)
- ALAS1 (5'-aminolevulinate synthase 1)
- SEC22B (SEC22 homolog B, vesicle trafficking protein)
- CDK16 (cyclin dependent kinase 16)
- COCH (cochlin)
- FKBP3 (FKBP prolyl isomerase 3)
- KCNQ1 (potassium voltage-gated channel subfamily Q member 1)
- CELA3B (chymotrypsin like elastase 3B)
- FAM182B (family with sequence similarity 182 member B)
- ALDH9A1 (aldehyde dehydrogenase 9 family member A1)
- CCR1 (C-C motif chemokine receptor 1)
- ZNF586 (zinc finger protein 586)
- ACKR4 (atypical chemokine receptor 4)
- OGDH (oxoglutarate dehydrogenase)
- CLN5 (CLN5 lysosomal BMP synthase)
- TNFAIP8 (TNF alpha induced protein 8)
- NSUN5 (NOP2/Sun RNA methyltransferase 5)
- ARHGAP35 (Rho GTPase activating protein 35)
- ZNF512B (zinc finger protein 512B)
- ZNF443 (zinc finger protein 443)
- LOC220594
- FBXO24 (F-box protein 24)
- ERBB3 (erb-b2 receptor tyrosine kinase 3)
- PIN1P1 (peptidylprolyl cis/trans isomerase, NIMA-interacting 1 pseudogene 1)
- GYG2 (glycogenin 2)
- MAP3K4 (mitogen-activated protein kinase kinase kinase 4)
- DNAJC7 (DnaJ heat shock protein family (Hsp40) member C7)
- BBIP1 (BBSome interacting protein 1)
- HPRT1 (hypoxanthine phosphoribosyltransferase 1)
- AK2 (adenylate kinase 2)
- LAMA3 (laminin subunit alpha 3)
- CTTN (cortactin)
- CAPN3 (calpain 3)
- BATF (basic leucine zipper ATF-like transcription factor)
- HSPH1 (heat shock protein family H (Hsp110) member 1)
- TCP10L3 (t-complex 10 like 3 (pseudogene))
- GADD45A (growth arrest and DNA damage inducible alpha)
- DNAH3 (dynein axonemal heavy chain 3)
- PMPCA (peptidase, mitochondrial processing subunit alpha)
- CD163 (CD163 molecule)
- MAGI2 (membrane associated guanylate kinase, WW and PDZ domain containing 2)
- PROS1 (protein S)
- AGRN (agrin)
- PMP22 (peripheral myelin protein 22)
- PYCR1 (pyrroline-5-carboxylate reductase 1)
- ATF7IP (activating transcription factor 7 interacting protein)
- ASPM (assembly factor for spindle microtubules)
- BCL7A (BAF chromatin remodeling complex subunit BCL7A)
- ATP5MG (ATP synthase membrane subunit g)
- CUL5 (cullin 5)
- POU3F2 (POU class 3 homeobox 2)
- SFRP1 (secreted frizzled related protein 1)
- REX1BD (required for excision 1-B domain containing)
- CCL17 (C-C motif chemokine ligand 17)
- LIMCH1 (LIM and calponin homology domains 1)
- CELSR3 (cadherin EGF LAG seven-pass G-type receptor 3)
- ALDOB (aldolase, fructose-bisphosphate B)
- CDK17 (cyclin dependent kinase 17)
- CA12 (carbonic anhydrase 12)
- ACAA2 (acetyl-CoA acyltransferase 2)

Down-regulated or lower (122):
COL1A2 ATP6V1E1 CMKLR1 FAIM ADAM11 NUSAP1 PRKAR1B CCL22 SH3BP5 RUVBL1 GM2A NTRK2 SNX13 MAPKAPK2 ALX3 NOX4 FTSJ1 FGA ZNF10 CCDC81 SPICE1 CRYBB1 EPHB1 HDGFL3 COL6A1
ASGR1 DVL2 CLDN7 JPT2 ACYP2 BCL10 PTK2B CD28 DAXX CLN8 NR1H2 AARSD1 CHL1 LINC01565 ARL4A SMYD3 GABRA4 GPR137 IL6 HEG1 TUBB6 PSPH PPIA BTBD3 ADM
ABHD2 EIF4A1 HLTF MYL9 ELAVL1 MVB12B BTF3P11 HTR3A TNPO2 ATP6V0E1 GET1 PTMA CDHR5 STXBP1 ALDH3A2 SIGLEC8 CAPN6 EPHA3 CYP1A1 AASDHPPT DHDDS CCND1 DTNB GUF1 COG2
JMJD6 TSPAN3 BCAT2 HLF MBOAT7 FOSL1 IL1A DOK4 RFX5 ARL2BP FERMT2 SMNDC1 NOSIP MNAT1 PPP1CA OPRM1 COMMD4 SYK CORT HEBP1 ARL3 DNAJC4 CALU CDK5R1 CORO2B
ADSL DIP2A DHRS2 ACVR1 CLOCK HHEX ATP2A3 DNM2 HSPD1 DPP3 PRDX6 BECN1 FBN1 ATP6V1D CEP43 GHITM GPATCH1 CDHR1 HLA-DMA CACNG2 DUT PCLAF
